Organism: Homo sapiens
Source: Enrichr library LINCS L1000 Chem Pert Consensus Sigs
Set type: genes differentially expressed after treatment with a drug or compound
Resource: https://maayanlab.cloud/sigcom-lincs/#/Download

Up-regulated or higher (243):
ECM1, LSS, MCUB, CRCT1, SGCE, TIMM9, ZNF185, S100A14, PKP1, MSMO1, CTH, GULP1, XBP1, TM7SF2, CXCL14, INSIG1, DUOX2, EDEM1, NPC1, NDN, DLK1, PLAT, FST, OSBPL10, IL1RN,
REG1B, HMGCS1, CEMIP, TIPARP, DUSP4, ERG28, GDF15, SMPDL3A, COG2, LGALS2, PNMA8A, STEAP1, NUP85, MBNL2, HEXB, PLN, PLPP3, SLC2A10, WASL, LDLR, WT1, SPON2, DHCR24, SCD, MYH2,
DDIT3, CFB, G3BP1, PNPLA3, LRP8, FDFT1, SPRR3, GPX2, LMO2, REG1A, GOLPH3L, ITFG1, LEPR, HMGCR, PEG3, GCH1, DUSP5, MAPK13, SST, ADAMTS1, ENPP1, CCNG2, SOS2, MGAT2, SERPINE2,
SCEL, MMP7, TRIB2, SLC2A6, NDUFS4, MOCOS, POU2AF1, CEACAM5, SQLE, SREBF2, DLD, GALNT1, TCN1, FASN, HNMT, QPRT, DNAJA3, HSD17B7, PANK3, RDH11, CHST15, SCG5, EXOSC4, ARMCX1, CLDN10,
CTBP2, SLC24A3, ENC1, BASP1, JADE2, ARG2, VGLL4, STUB1, SUCO, PLXNC1, DNAJC12, CRISPLD2, DES, COQ8A, SORD, FAM117A, FGFBP1, NSDHL, TGDS, NPY, VAT1, PENK, GMDS, OSBPL8, MARCKSL1,
LDOC1, NPC2, SULT1C2, DDIT4, POLE2, EMP3, ELOVL6, CD200, LPIN1, PRUNE2, TNNT1, ORAI3, HERPUD1, PCYT2, CARHSP1, DPYSL2, ALDH3A2, MT1X, SOX9, GSTM3, GALNT3, QSOX1, RHCG, MYL1, LIPG,
CXCL12, DHCR7, SRD5A1, ARMCX2, MAP7, PRKCA, RFNG, TGIF1, PHGDH, MITF, CUTA, KCNN4, NEU1, CKM, JARID2, PCP4, SC5D, PXDN, CYP51A1, RAP2A, CTSH, PLSCR4, ACAT2, NKX3-1, ID4,
PCSK1, NT5E, SFRP4, CLEC11A, HOXA10, OLFM4, RIN2, CYP3A5, TMX4, HMGA2, SNAI2, TSC22D3, MTMR11, ALDH1A2, FADS1, EBP, CTSK, ALDOC, SPINT2, JCHAIN, PDGFD, IDH1, MVD, FDPS, MSLN,
SPRY1, KLHL41, S100P, CEP57, ALDH4A1, CYP1B1, GPR137B, PRSS3, MYO1D, VCAM1, TMPRSS11E, GM2A, PCK2, VEGFA, KLF2, ISLR, TRIB3, MATN2, FADS2, USP6NL, TMEM97, SCML1, HMOX1, CSTA, KLK10,
SLURP1, BEX1, ARHGEF3, TGM1, GTF2IRD1, ALDH1A3, RABGAP1L, ARHGEF2, IDI1, PRDX3, MMD, SERINC5, ISL1, CPE, ADD3, PHLDA1, NUPR1, MSMB

Down-regulated or lower (249):
ABCA3, ABCG1, ABCG2, ABHD17B, ACAT1, ACTG2, ADGRL3, ADH1B, ADM, AHCYL2, AK1, AKIRIN1, ALOX5AP, ANOS1, ANXA1, AP2A2, APLP2, AQP1, AQP3, AQP4, AQP8, BAZ1A, BGN, BTNL8, C1QB,
C4BPA, CA2, CA4, CACNA1D, CASP2, CAV1, CCDC68, CCL4, CCN1, CCP110, CD151, CD1B, CD1E, CD93, CDC123, CDC37, CDK5RAP2, CHD1L, CHI3L1, CHST1, CLDN8, CLPX, CLTB, COL18A1, COL4A2,
COL4A5, CPD, CRK, CSGALNACT1, CSRP2, CTR9, CTSS, CUL1, CXCL8, CYP4B1, DDX21, DDX3Y, DHRS3, DNTTIP2, DRC9, DST, E2F2, EDF1, EDN1, EFEMP1, EGFL6, EGLN3, EGR1, EIF2S3, EIF4G2,
EIF5B, ELAVL1, ELOVL2, EML1, ERAP2, F2R, FABP5, FAM107A, FAR2, FASTKD5, FCN3, FDX1, FGFR3, FLNB, FLRT3, FMO2, FOLR1, FOSB, GDE1, GNA13, GOLM1, GOLT1B, GPM6A, GPR171, GPR183,
GPRC5A, HCLS1, HERC5, HIP1, HNRNPL, HOXA5, HOXC6, HP, HPGD, HRAS, HSD17B2, HSD17B6, HSPB8, HSPD1, HTATIP2, IFI44L, IKZF1, IL6R, IP6K2, ISG15, ITGA4, ITM2C, JAG2, JMJD6, KIF5C,
KLF6, KRT7, LAMA4, LAMP3, LBH, LDHB, LIMA1, LIMCH1, LITAF, LMO3, LOX, LRRFIP1, LRRN3, MAGEA3, MAGEA6, MDFIC, ME2, MECOM, MED17, MKRN1, MRPS2, MS4A12, MX1, NAE1, NAPA,
NEDD9, NETO2, NFATC3, NINJ1, NKX2-1, NLRP2, NOTCH1, NOTCH3, NUDT9, NUTF2, OAS2, OASL, OLR1, OXA1L, PA2G4, PAEP, PCDH9, PCSK6, PELI1, PEX11A, PGC, PIEZO2, PIGB, PLPP1, PLS3,
POSTN, PRPF8, PSMD2, PSMD5, PSME4, PTGER4, PTPRN2, RAB14, RANBP2, RCAN1, RELB, RGCC, RNF125, RNFT1, RNH1, RPS4Y1, RPS6KA1, RSRC2, RTN1, SCD5, SCGB1A1, SCGB2A2, SEC16A, SELENOW, SELL,
SF1, SFTPA2, SFTPB, SFTPC, SFTPD, SHC1, SLC16A1, SLC1A1, SLC34A2, SLC4A4, SLC7A6, SMC2, SNX10, SOD1, SON, SOX11, SPAG6, SPINK1, SRSF10, ST14, STOM, SYNGR3, SYNM, TBC1D31, TCIM,
TMBIM6, TMSB15A, TNFSF10, TRIM36, TTF1, TUBB2A, TUBB3, TWIST1, TXN, UBE2A, UBE2G2, UBE2S, USP47, VPS28, VWF, WNK1, YIPF5, YME1L1, YWHAE, ZBTB10, ZNF281, ZNF394, ZNF551, ZNF586

Gene list: KN-62
